CPC002 HCC515 24H-skf 86002 dihydrochloride-10.0
Homo sapiens, Enrichr library LINCS L1000 Chem Pert

Set type: genes differentially expressed after treatment with a drug or compound
Resource: https://clue.io/

Up-regulated or higher (72):
ADCY9, ADH5, AFF1, AGO2, AOX1, APOBEC3A, ARID5B, ATP2B2, ATXN10, BMP3, BTBD2, BTF3P11, CCDC91, CENPM, CERS4, CMPK1, CSF2RA, CYP1A2, DNAJA2, DPT, EHD1, EPB41L3, ERC2, ETF1, FBN1,
FOSL1, G6PC2, GAP43, GAR1, GTF2H2B, HNF4A, IFRD2, IL16, ITPKA, KCNK7, KDSR, LINC00115, MAPKBP1, NFIB, NOL3, NQO2, NRSN2, NRTN, NUDT7, PAX8, PECR, PHKB, PKP3, PLP1, PLXDC1,
PLXNA1, PLXNB1, PMVK, PODXL, PPP1R14B, RAP2A, RASGRF1, RFPL2, RFX1, RHPN1-AS1, RNH1, RPL18, SERPINB3, SIKE1, SLC22A1, SLC3A2, SPN, SSTR3, TATDN2, TRIM13, WIPF2, ZNF821

Down-regulated or lower (49):
ADAM23, ADAMTS7, ADCY2, ANKRA2, ARHGEF2, AVEN, BCLAF1, BET1, BICD2, CALU, CAPN10, CARMIL1, CCL17, CEP97, CHRNA4, CIB2, CLOCK, CMAS, CMKLR1, COCH, COL10A1, CREM, CTRL, CTSS, DTX2,
EGFR, EHD3, ELAC1, FTSJ1, GATA1, HLA-DRA, JPT2, KLK13, LLPH, MARS1, MPP3, NALF2, NOSIP, NPFF, NR3C1, NR4A2, NTRK2, PIGB, RABEPK, SH3BP5, SRCAP, TAF7L, TSPAN3, XBP1
